Organism: Homo sapiens
Source: Harmonizome dataset LINCS L1000 CMAP Signatures of Differentially Expressed Genes for Small Molecules
Set type: small molecule perturbation
Association: gene-small molecule associations by differential expression of gene following small molecule perturbation
Measurement: gene expression by L1000 assay

Increased expression (85):
- 1060P11.3
- ADM (adrenomedullin)
- ALDH1A2 (aldehyde dehydrogenase 1 family member A2)
- ATP1B1 (ATPase Na+/K+ transporting subunit beta 1)
- ATP2B4 (ATPase plasma membrane Ca2+ transporting 4)
- BAMBI (BMP and activin membrane bound inhibitor)
- BEX1 (brain expressed X-linked 1)
- BEX4 (brain expressed X-linked 4)
- BTG2 (BTG anti-proliferation factor 2)
- C1QA (complement C1q A chain)
- C1QB (complement C1q B chain)
- CCNG1 (cyclin G1)
- CD55 (CD55 molecule (Cromer blood group))
- CD59 (CD59 molecule (CD59 blood group))
- CDKN1A (cyclin dependent kinase inhibitor 1A)
- CEACAM6 (CEA cell adhesion molecule 6)
- CITED2 (Cbp/p300 interacting transactivator with ED-rich tail 2)
- CLU (clusterin)
- COL1A2 (collagen type I alpha 2 chain)
- COL3A1 (collagen type III alpha 1 chain)
- COL4A5 (collagen type IV alpha 5 chain)
- COL6A3 (collagen type VI alpha 3 chain)
- COLEC12 (collectin subfamily member 12)
- CPM (carboxypeptidase M)
- CTSA (cathepsin A)
- DLK1 (delta like non-canonical Notch ligand 1)
- DRAM1 (DNA damage regulated autophagy modulator 1)
- ECM1 (extracellular matrix protein 1)
- EDN3 (endothelin 3)
- EGF (epidermal growth factor)
- EPCAM (epithelial cell adhesion molecule)
- F13A1 (coagulation factor XIII A chain)
- FCER1G (Fc epsilon receptor Ig)
- FGF13 (fibroblast growth factor 13)
- FGG (fibrinogen gamma chain)
- FN1 (fibronectin 1)
- FXR1 (FMR1 autosomal homolog 1)
- GSN (gelsolin)
- H2AC6 (H2A clustered histone 6)
- HECA (HECA ribonucleoprotein granule regulator)
- HLA-DPA1 (major histocompatibility complex, class II, DP alpha 1)
- HOPX (HOP homeobox)
- HSPB1 (heat shock protein family B (small) member 1)
- HSPB8 (heat shock protein family B (small) member 8)
- HTATIP2 (HIV-1 Tat interactive protein 2)
- IDS (iduronate 2-sulfatase)
- IFI27 (interferon alpha inducible protein 27)
- IGFBP7 (insulin like growth factor binding protein 7)
- ITM2A (integral membrane protein 2A)
- KRT18 (keratin 18)
- LAPTM4B (lysosomal protein transmembrane 4 beta)
- MAOA (monoamine oxidase A)
- ME1 (malic enzyme 1)
- ME2 (malic enzyme 2)
- MIR22HG (MIR22 host gene)
- MYL9 (myosin light chain 9)
- NACC2 (NACC family member 2)
- NET1 (neuroepithelial cell transforming 1)
- NIBAN1 (niban apoptosis regulator 1)
- P4HA2 (prolyl 4-hydroxylase subunit alpha 2)
- PIK3R3 (phosphoinositide-3-kinase regulatory subunit 3)
- PLBD1 (phospholipase B domain containing 1)
- PPP2R3A (protein phosphatase 2 regulatory subunit B''alpha)
- PRSS23 (serine protease 23)
- PYGL (glycogen phosphorylase L)
- QPRT (quinolinate phosphoribosyltransferase)
- QSOX1 (quiescin sulfhydryl oxidase 1)
- RAI14 (retinoic acid induced 14)
- RASSF2 (Ras association domain family member 2)
- RBP1 (retinol binding protein 1)
- RNASE1 (ribonuclease A family member 1, pancreatic)
- RRAGD (Ras related GTP binding D)
- SAT1 (spermidine/spermine N1-acetyltransferase 1)
- SELENBP1 (selenium binding protein 1)
- SELENOP (selenoprotein P)
- SERPINB6 (serpin family B member 6)
- SESN1 (sestrin 1)
- STOM (stomatin)
- TCTA (T cell leukemia translocation altered)
- TPP1 (tripeptidyl peptidase 1)
- TUBB6 (tubulin beta 6 class V)
- YPEL5 (yippee like 5)
- ZMAT3 (zinc finger matrin-type 3)
- ZNF91 (zinc finger protein 91)
- ZYX (zyxin)

Decreased expression (152):
KIF4A, HMGB2, MMP3, ATAD2, ADGRG6, BUB1, CDC7, DTL, NDC80, SPC25, ESPL1, MAD2L1, RAD51AP1, PLK4, RFC5, GPX2, FEN1, NCAPH, FOXM1, CENPF, MCM7, HMMR, HJURP, KIF23, VRK1,
CDC20, CDCA4, UBE2C, H2AX, OIP5, CDC6, CENPA, DHFR, MCM6, ECT2, NR3C1, KIF20A, TOP2A, DCK, CDCA3, CCNB1, MCM5, NUSAP1, MCM3, AURKB, KIF15, MCM4, TDO2, CDC45, RRM1,
CEP55, EXO1, RNASEH2A, HNRNPH1, LMNB1, PSRC1, ZWILCH, H1-10, NCAPG2, DLGAP5, EZH2, CENPE, TPX2, GINS1, NETO2, KIFC1, CDC25A, KIF22, HMGB1, BTG3, PTPRZ1, PRC1, PCLAF, NCAPG, H2AZ1,
BUB3, CHEK1, CENPU, PRIM1, PARP2, FANCI, NEK2, MELK, YKT6, RAD51, PLK1, SOX11, TBC1D31, CCNA2, BUB1B, RFC3, ELOVL2, SMC4, INPP4B, SPON1, ASF1B, CIT, RRM2, EBP, FANCG,
UBR7, KIF11, MYBL1, NSD2, CDK2, NEIL3, KIF18B, LMNB2, CKAP2, FBXO5, GTSE1, MCM2, ASPM, NEMP1, DBF4, RANBP1, FGFR3, MCM10, GPM6B, CKS1B, C2CD5, TACC3, TYMS, BRCA1, BIRC5,
SLC1A4, TMPO, CXCL1, PBK, LAMP5, PTTG1, CHEK2, RCAN1, TBX2, NCAPD3, TK1, RFC2, MYBL2, MKI67, SMC2, CDT1, PAN2, RACGAP1, DSCC1, GINS2, KNTC1, RFC4, ZWINT, DNMT1, TRMT5,
BLNK, CDK1

Gene list: BRD-A39996500_radicicol_LNCAP_24_h_1.11_um
